Gene set: CPC006 VCAP 24H-vorinostat-10.0
Species: Homo sapiens
Database: Enrichr library LINCS L1000 Chem Pert
Set type: genes differentially expressed after treatment with a drug or compound
Resource: https://clue.io/

Up-regulated or higher (111):
- AASS (aminoadipate-semialdehyde synthase)
- ACAT2 (acetyl-CoA acetyltransferase 2)
- ACRV1 (acrosomal vesicle protein 1)
- ADAM17 (ADAM metallopeptidase domain 17)
- ADH5 (alcohol dehydrogenase 5 (class III), chi polypeptide)
- ADRA1A (adrenoceptor alpha 1A)
- AGL (amylo-alpha-1,6-glucosidase and 4-alpha-glucanotransferase)
- AKAP9 (A-kinase anchoring protein 9)
- AKR1C2 (aldo-keto reductase family 1 member C2)
- AKR7A2 (aldo-keto reductase family 7 member A2)
- ALAD (aminolevulinate dehydratase)
- ALDH18A1 (aldehyde dehydrogenase 18 family member A1)
- ALMS1 (ALMS1 centrosome and basal body associated protein)
- ANK1 (ankyrin 1)
- ANKMY1 (ankyrin repeat and MYND domain containing 1)
- ANP32A (acidic nuclear phosphoprotein 32 family member A)
- APMAP (adipocyte plasma membrane associated protein)
- APOE (apolipoprotein E)
- ARHGAP28 (Rho GTPase activating protein 28)
- ASB4 (ankyrin repeat and SOCS box containing 4)
- AURKA (aurora kinase A)
- BEST2 (bestrophin 2)
- BMP15 (bone morphogenetic protein 15)
- BRCA2 (BRCA2 DNA repair associated)
- CA5BP1 (carbonic anhydrase 5B pseudogene 1)
- CACNA1D (calcium voltage-gated channel subunit alpha1 D)
- CACNB2 (calcium voltage-gated channel auxiliary subunit beta 2)
- CACNG5 (calcium voltage-gated channel auxiliary subunit gamma 5)
- CALCRL (calcitonin receptor like receptor)
- CAPN10 (calpain 10)
- CCDC144A (coiled-coil domain containing 144A)
- CCKBR (cholecystokinin B receptor)
- CDC14B (cell division cycle 14B)
- CDKN2A (cyclin dependent kinase inhibitor 2A)
- CFH (complement factor H)
- CHMP6 (charged multivesicular body protein 6)
- CHRDL1 (chordin like 1)
- CLDN18 (claudin 18)
- CLEC16A (C-type lectin domain containing 16A)
- COL1A1 (collagen type I alpha 1 chain)
- CXCL3 (C-X-C motif chemokine ligand 3)
- DDB1 (damage specific DNA binding protein 1)
- DDX52 (DExD-box helicase 52)
- DHRS12 (dehydrogenase/reductase 12)
- DMTN (dematin actin binding protein)
- DNAH6 (dynein axonemal heavy chain 6)
- DNMT3L (DNA methyltransferase 3 like)
- DR1 (down-regulator of transcription 1)
- DSC2 (desmocollin 2)
- DSTNP2 (DSTN pseudogene 2)
- DTL (denticleless E3 ubiquitin protein ligase adapter)
- EDDM3B (epididymal protein 3B)
- EDEM2 (ER degradation enhancing alpha-mannosidase like protein 2)
- ENPP1 (ectonucleotide pyrophosphatase/phosphodiesterase 1)
- EPB41L1 (erythrocyte membrane protein band 4.1 like 1)
- EPHA3 (EPH receptor A3)
- EXOG (exo/endonuclease G)
- FAM234B (family with sequence similarity 234 member B)
- FBXO5 (F-box protein 5)
- FOSL2 (FOS like 2, AP-1 transcription factor subunit)
- FOXC2 (forkhead box C2)
- GADD45A (growth arrest and DNA damage inducible alpha)
- GHR (growth hormone receptor)
- GNAI3 (G protein subunit alpha i3)
- H2AX (H2A.X variant histone)
- HES1 (hes family bHLH transcription factor 1)
- HLA-DRA (major histocompatibility complex, class II, DR alpha)
- HOXB8 (homeobox B8)
- HSPH1 (heat shock protein family H (Hsp110) member 1)
- IL16 (interleukin 16)
- ITGA8 (integrin subunit alpha 8)
- JMJD7 (jumonji domain containing 7)
- KATNA1 (katanin catalytic subunit A1)
- KRT84 (keratin 84)
- LAP3 (leucine aminopeptidase 3)
- LEPR (leptin receptor)
- LGALS4 (galectin 4)
- LHX1 (LIM homeobox 1)
- LHX3 (LIM homeobox 3)
- LSM14A (LSM14A mRNA processing body assembly factor)
- MAP3K4 (mitogen-activated protein kinase kinase kinase 4)
- MELK (maternal embryonic leucine zipper kinase)
- NABP1 (nucleic acid binding protein 1)
- NFIB (nuclear factor I B)
- NOTCH1 (notch receptor 1)
- NPAS2 (neuronal PAS domain protein 2)
- NPY (neuropeptide Y)
- PAGR1 (PAXIP1 associated glutamate rich protein 1)
- PMPCA (peptidase, mitochondrial processing subunit alpha)
- PNOC (prepronociceptin)
- PPP1R3D (protein phosphatase 1 regulatory subunit 3D)
- PRDX6 (peroxiredoxin 6)
- PRKCQ (protein kinase C theta)
- PRPH (peripherin)
- PTK2B (protein tyrosine kinase 2 beta)
- PTPRC (protein tyrosine phosphatase receptor type C)
- RAB3GAP2 (RAB3 GTPase activating non-catalytic protein subunit 2)
- RASA1 (RAS p21 protein activator 1)
- RFC5 (replication factor C subunit 5)
- SLC17A7 (solute carrier family 17 member 7)
- SLC2A6 (solute carrier family 2 member 6)
- SNHG20 (small nucleolar RNA host gene 20)
- SPP1 (secreted phosphoprotein 1)
- ST3GAL6 (ST3 beta-galactoside alpha-2,3-sialyltransferase 6)
- TBC1D1 (TBC1 domain family member 1)
- TBC1D9 (TBC1 domain family member 9)
- TCP11L1 (t-complex 11 like 1)
- TMEM230 (transmembrane protein 230)
- TMEM97 (transmembrane protein 97)
- WWC2 (WW and C2 domain containing 2)
- ZNF586 (zinc finger protein 586)

Down-regulated or lower (212):
ABHD6 ACSBG1 ACSL5 ACTB ACTR5 ADAMTS9 ADGRE5 ADRB2 AGPAT5 AGRN AJAP1 AKR1C1 ALDH4A1 ALPK1 AMD1 AMH ANKRD36BP2 ANXA2P3 APAF1 APOBEC1 ARL4A ARMC8 ASB1 ASGR1 ATP7A
AURKA BAD BAMBI BAZ2A BCKDHB BCS1L BLK BTN3A1 C1orf56 C2CD2 CABIN1 CACNG2 CAMK2G CAPN1 CASP6 CBLB CCL22 CCNH CD24 CD47 CD84 CDC14A CDC16 CDC42 CDC42EP2
CDHR5 CDKL5 CDV3 CENPC CES3 CHD7 CLCA1 CLDN9 CLIC3 CLSPN CNOT6 CNPY2 COL5A1 COL6A1 CR2 CRIPT CRISP3 CRLF2 CROCC CRTC1 CSGALNACT2 CYP1A1 CYP1A2 CYP2A7P1 CYP2C9
DAXX DBN1 DCAF7 DCAKD DDOST DDX43 DEGS1 DENR DHTKD1 DICER1 DIMT1 DMAC2L DNAH17 DNAJB5 DNAJC24 DOK1 DOK2 DPT DUSP3 DUSP4 EAF2 EDA EED EFCAB14 EIF1
EIF3G ELMO1 EML3 EPRS1 ETS2 FABP7 FANCI FBLN2 FBXL5 FBXW4P1 FERMT2 FGF18 FGFR2 FPGT FTSJ1 FUBP1 FXYD7 GABPA GAPDH GAR1 GBX1 GID8 GK GLOD4 GMDS
GNAS GPATCH3 GPR137 GPR161 GPR25 GPRASP1 GRK3 GUCA2B GYG2 GYS1 H2AC8 HAO1 HESX1 HGF HILPDA HLA-DMA HMBS HR44 IGSF3 IHH INF2 ING1 INVS KARS1 KCNJ13
KCNJ14 LAGE3 LINC01558 LINC01565 LSR LYRM1 MAGI1 MFNG MNAT1 MOG MYBL2 MYL9 NAV2 NCK2 NIBAN1 NOSIP NPAS2 NR2F6 NUP210 NUP93 OXCT1 P2RY13 PAFAH1B1 PCLAF PGRMC1
PIGK PRDX6 PREPL PSME2 RAI14 RBM48 RFX5 RIDA SEC61A2 SHB SLC25A46 SLF2 SMNDC1 SNCA SNRPD3 SNTB2 SPTAN1 STAT5B STXBP1 SYNRG TATDN2 THAP11 TIMM17B TMEM242 TRAM2
TRAPPC6A TRIB1 TSR3 TUBB6 UBE2L6 UBE3B VPS72 YJU2 ZC2HC1C ZMYM2 ZNF783 ZNHIT2
